Organism: Homo sapiens
Source: Harmonizome dataset LINCS L1000 CMAP Chemical Perturbation Consensus Signatures
Set type: small molecule perturbation
Association: gene-small molecule associations by differential expression of gene following small molecule perturbation
Measurement: gene expression by L1000 assay

Increased expression (1):
- LSM5 (LSM5 homolog, U6 small nuclear RNA and mRNA degradation associated)

Decreased expression (1):
TLK2

Gene list: SA-243929
